Set: MGS1405 Murine muscle 6h post treatment TLR4 agonist GLA SE v control PBS treated GSE43373
Species: Mus musculus
Database: Enrichr library SysMyo Muscle Gene Sets
Study: GSE43373
Set type: genes differentially expressed in disease samples or models against controls
Resource: http://sys-myo.rhcloud.com/

Up-regulated or higher (280):
Irf9, Cxcl1, Gsdmd, Ptx3, Herc6, Tnfaip3, Sphk1, Rhoj, Ifi202b, Parp10, Plscr2, Cyba, Arg2, Flvcr1, Mcemp1, Irf2, Kcna5, Upp1, Irgm1, Dennd4a, Eif2ak2, Slfn8, AW112010, Trim30a, Ccrl2,
Wsb1, C3, Ebi3, Adm, Il1b, Steap4, Selp, Ifitm3, Ackr1, Tnip1, Zfp36, Ifi209, Sdc4, Fcgr3, Rigi, Gm20559, Rhoc, Gja1, Trim25, Rbm43, Sp100, Gng12, Cd302, Pde4b, Isg20,
Il1r2, Cnn3, Rasip1, Irak3, Nfkbiz, Tap2, Ptpn1, Ifit1, Actb, Samd9l, Il13ra1, Slfn2, Gda, Xdh, Slc10a6, Mmp3, Rnd1, Ifi44l, Atp1b3, Il6, Wfdc17, Ehd1, Cyp51, Ms4a6d, Cxcl10,
Csf3, Mx2, Lgals3bp, Rtp4, Clec4d, Tor3a, Sell, Acod1, Stat1, Gadd45g, Nlrc5, Serpinb9, Oasl2, Csf2rb, Slc39a14, Fam43a, Mitd1, Ctla2a, Gzmb, Tgm2, Dtx3l, Cxcl9, Iigp1, Arf4, Rnf213,
Trafd1, Sptlc2, Gbp3, Ifi44, Ly6a, Ubd, Rin2, Tppp, Rhob, Psmb8, Cyp7b1, Nfkbie, Cmpk2, Litaf, Msn, Ccl7, H3f3b, Cebpd, Ifitm1, Errfi1, Ccl2, Elf1, Nupr1, Ube2l6, Ralb,
Rasa3, Parp14, Zc3hav1, Rnf149, Cndp2, Dram1, Ccl5, Psmb9, Tnfsf10, Oasl1, Ca13, Adamts9, Klf6, Rab20, Il10rb, Adora2b, Ifi204, Mx1, Cebpb, Fcer1g, Maff, B2m, Gbp2, Tap1, Shisa5,
Casp1, Map3k6, Inhbb, Mcoln2, H6pd, Parp9, Vcan, Tsc22d3, Nmi, Vcam1, Ifitm2, Lipg, Cers6, Rell1, Icam1, Cd53, H2-K1, Cd47, Cxcl2, Fzd4, Bst2, Tlr2, Nfkbia, Stx11, Slc43a1,
Gbp2b, Lnx1, Ccl11, Coro1a, Il17ra, Relb, Fas, Tnfaip6, Cd300lf, Plac8, Zup1, Nus1, Zbp1, Crp, Spata13, Ifih1, Enc1, Slc15a3, Irf7, Marcksl1, Apold1, Psmb10, Cd274, Myf6, Fcgr4,
Hcar2, Lcp1, Phf11d, Mmp8, Nfil3, Ier3, Helz2, Irf1, Ackr3, C1ra, AI607873, Il6ra, Birc2, Rab8b, Ip6k3, Sqle, Nod1, Usp18, Tiparp, Txn1, Ccl4, Coxfa4l3, Daxx, Cish, Vwa5a,
Calhm6, Saa3, Srgn, Picalm, Jdp2, Rsad2, Tlr3, Rab32, Adar, Gch1, Cd14, Clic4, Birc3, Tifa, Cd40, Akap12, Mndal, Hdc, Pml, S100a8, H2-D1, Sema7a, Ifit2, Crlf2, Vasp,
Mlkl, Fmnl2, Ctps1, Cd200, Tapbp, Lgals9, Saa2, Srebf2, Marcks, Wfdc21, Zcchc2, Parp12, Slfn4, Cp, Ifi35, Gbp7, Samhd1, Saa1, Bcl3, Sting1, Tfpi2, Casp4, Ccl3, Carhsp1, Lix1l,
Adamts4, Pnp, Hck, Tdrd7, Cemip2
